Organism: Homo sapiens
Source: CM4AI KOLF21J CRISPRi Gene Perturbation Atlas, Harmonizome

Up-regulated genes (220):
USP26, TMEM229A, CT55, CAMP, LHFPL7, CABP7, SLC1A6, CHST9, BPIFB1, ITGA8, TAT, B4GALT3, SLC51B, H2BW1, NRROS, CCR4, POU4F3, MILR1, PTCRA, ARR3, IDI2, MYPN, BMP3, GJB5, APOH,
PF4V1, GZMM, PPP4R3B, MNS1, GALNT5, GCNT3, EHMT2, C22orf42, CMTM5, SPATA25, GREM1, MCHR2, SMIM40, CD83, PSCA, TFG, CARD9, MYOC, ZFP92, PTGR3, CDC20B, MEFV, GREP1, PECAM1, OR2A1,
ATOH1, ZFP57, SOWAHB, PRELP, POU3F2, NRN1, PPCDC, ZNF593OS, GALNT15, SBK3, RIN2, ZNF292, PCDHGB7, NANOGNB, SLC25A19, PGAM4, GPBP1L1, VAV1, CYP3A4, BTBD16, SERPINA5, UBXN10, ERI2, SCGB1A1, CAPS,
ZNF354A, GNA15, AKR7L, NPIPB9, ADGRG3, C18orf63, TFAM, ITPKA, CCDC154, FOXE3, ABCA10, PNLDC1, COX7B2, SLC10A2, VSTM1, HMGCS1, OR2L2, PLA2G2A, AQP1, SLC23A3, CDK12, C2orf72, FCF1, CREB3L3, HES3,
GH1, TIMD4, SGK3, A3GALT2, TTC36, MTHFD1L, ESPNL, TIGIT, IL1B, ITIH2, TGM5, RASGEF1B, MUC5B, PHLDB2, CHRND, ZFYVE27, SPNS3, MYO1G, EXOC3L4, OR51M1, IRF8, GPR21, PCDHB1, MT1M, PTRHD1,
ALOXE3, ZMYND10, NR1I3, TMEM212, SERPINB4, GBP4, PRPF38B, ING2, CELA2A, HAL, FBXO39, ZAR1L, GJA3, MAP2K4, CDC40, DLK1, TCAP, PNLIPRP3, IGFBP7, KAZALD1, TCAF2, DUOXA1, CAMK2A, NOD2, ABCB11,
DYM, S100G, MUC20, IP6K3, TMCO4, NEU1, TENT5C, SERINC4, ZFR2, NUDT18, TMEM271, MED18, TFEC, CYP2C19, LIX1, DSG1, H2AP, STC1, FNDC1, ADAM17, NFILZ, GRXCR1, PCDH8, SIDT1, CRX,
UBE2U, KLK5, KCNU1, GARIN1A, AMER2, MTNR1B, DOK7, PTGES, ADAM29, LBX2, GPX1, PRR5, MUC12, C11orf97, ME3, NYX, OR9H1, CCNA1, FAM133B, AQP7B, NKPD1, IL1R2, TMEM205, DEFB106B, GPX5,
SAMD7, TADA2B, UGT1A8, TLN2, PRSS57, RGR, FIMP1, PTPN7, ADAMTS2, TRIM73, ITGB3, UGCG, EDN2, MC5R, RFX6, MAMLD1, SCGB3A1, DRC11, ODAPH, VMO1

Silenced gene: ZC3H12D
